Potassium-Canrenoate
Homo sapiens, Enrichr library LINCS L1000 Chem Pert Consensus Sigs

Set type: genes differentially expressed after treatment with a drug or compound
Resource: https://maayanlab.cloud/sigcom-lincs/#/Download

Up-regulated or higher (244):
TOX CRIP2 HOMER1 S100A12 PLGRKT IL13RA2 GALNT6 NSA2 ABAT PRDX4 ID2 MUC5AC HOPX FGFR3 TMEM243 CREM BCL2A1 RNF11 TIMM22 MPPED2 FBXO5 GRB14 DHTKD1 DIO2 ETNPPL
MTERF3 CLCA2 PLAC8 PPP3R1 TXNDC9 RGS10 TM4SF4 SEC61G MAGEA6 EIF2S3 RAB3B BMP6 IFI6 PROM1 SNCA HERC5 GABRB1 ABCG2 SCRG1 ITGB4 HPGD ERGIC2 ALCAM PRKACB CLDN5
UQCRH SMAD6 HES1 POLG2 ZNF217 IL15 MYBL2 PFKFB3 PRKD1 S100P RGS5 CRIP1 YWHAB GBA3 RGCC SUV39H1 RFWD3 DDHD2 FABP7 TFF2 LTBP3 RBMS1 HMGCS2 CD36 CCNC
CLIC2 SLITRK5 CSGALNACT1 ATP5PD METRN SLC1A1 PSMD10 SPARCL1 FOXG1 SPINK2 MRTFB DHRS2 MINK1 FXYD5 MYCN S1PR1 PIP5K1B AKR1B10 PRKD3 ANXA10 PPARG SRGN GJA1 PXMP2 PSMB8
GLDC COX7B RFC5 NME4 FKBP1B ATP5MC2 ANO1 ADGRG6 NANOG HS3ST1 ABLIM1 IFI35 LRRFIP1 PTPRZ1 SP100 LRP4 GOLGA8A SH3BGRL ID3 SCYL3 ANXA1 JCHAIN RPL13 PSCA NEDD9
PCOLCE2 GAPDH PCDH9 CCNF GABRA5 SPP1 ID1 TNFAIP8 HAPLN1 SLC39A8 RBM34 RPS26 GPM6A ADA FAM162A ID4 PRKCA PLSCR4 TFF1 DMTF1 SELENOT GOLGA8H FBXO11 TMEM47 PDE8B
FHL1 RAPGEF2 SLC4A4 HSPA8 RPL35 AQP1 CMPK1 TMEM14B EEF1D PCSK1N SGK1 CDH3 GNPTAB BAALC REEP5 NUSAP1 GREB1 SORL1 HSD17B2 AK4 LYZ MARCKS SCN3A CCK STXBP2
SHCBP1 IER3 FABP4 S100A7 TYRP1 FZD6 RAB11FIP1 SALL1 ITM2C KLK11 KAT6B GCC2 NMI ERGIC3 EFCAB14 KRT20 CDCA4 PRPF4 FZD5 COL9A3 REST JPT1 ADD3 MARCKSL1 PDCD4
PCK1 CD53 LY6D CSRP1 MAGEA3 VOPP1 GNG11 CTSE CASP8 COL4A6 ADAT1 CFLAR SERPINB5 RNASET2 ARHGDIA GSTP1 BGN RGS4 BCHE CDR2 SOSTDC1 CD200 LDB2 GALNT10 MAGEA12
CASP10 RUFY2 EGLN3 VIM PNISR MFAP3L SERPINB4 PODXL ZSCAN18 HNRNPL AMIGO2 ICAM2 NRGN PFDN5 NUTF2 FCGBP CARHSP1 XPNPEP1 CA2

Down-regulated or lower (245):
C3, SLC7A5, ZEB2, GTPBP4, CP, STAP2, TRIB3, SERPINF1, C2, S100A2, SLC3A2, TIMP3, SIRT3, KDM5A, KCTD14, EXPH5, IGFBP6, IFITM3, YBX3, CUL1, STEAP3, RHOBTB3, CCR2, TBC1D16, SUN2,
SLC38A1, DCLK1, CHN1, NR4A2, C4BPA, PSMB5, STX3, PIK3CA, PPL, MT1E, LYST, USP13, RYR1, AOX1, ASS1, CCL20, DDIT3, HK2, ASNS, CNN3, CPB1, SPTSSA, WFDC2, MAMLD1, TRAPPC3,
SERPINA3, GZMK, TACSTD2, DEGS1, MPZL2, PXN, GOLIM4, TSPAN4, HLA-DQA1, GBP1, TPPP3, PAK1, NELL2, CNTNAP2, IKBKE, SORD, CHRNA1, FAM110B, ENOPH1, CXCL9, NNMT, EIF4G3, CLCN4, UCP2, TNNC1,
SERPINA5, MAOB, CHI3L1, TNNT1, CSRP2, NUPR1, TLR4, GPNMB, TOM1, HOMER2, BCL2L13, GSTT1, FBLN1, HACD1, HP, GATA2, PHYH, CKM, CDC25B, LEF1, PCSK6, IGF2BP3, SPON2, MYOT, CCN3,
ALDH1A3, SYBU, SMARCA1, ROBO1, SNAP25, MET, CDKN2C, NR1D2, EPB41L3, GATA6, LAMB3, STC2, PACSIN2, TNC, PPP4R3A, PIEZO2, YAP1, IL7R, DPM3, NAPA, TNNC2, PDE4DIP, CRTC3, PTGDS, CDCP1,
MYBPC2, MOCOS, HOXC6, ZBTB18, IDO1, KMT5B, BHMT2, ACTA1, RARRES2, ERBB3, AKR1C2, PSTPIP2, KRT19, BYSL, GSTA1, ASAP3, RTN2, RSF1, LRRC8D, NVL, ABCB6, MAP4K5, G0S2, UGDH, RCAN1,
NEFH, POLR2I, CFB, ZNF395, TIMM13, PDZD2, PVALB, EFEMP1, MB, ADIPOR2, GBP2, GPC3, CDS1, EIF4G1, CRYAB, LOX, FADS3, TNNI2, KIF5B, SPRY2, GZMA, ALDH7A1, ACSS3, DNAJC6, FZD2,
CHKA, SERPINH1, TRIO, NAV2, ACTC1, DUSP1, RUNX1T1, PDGFC, PRF1, STAM, KLHL21, SCARB2, SERPINI1, PLEKHM1, PHACTR2, MEIS2, FBN2, AZI2, ATF3, MTCL1, GDF15, DDAH1, MYL1, OSR2, SERPINA1,
VPS26A, PTGES, IRS2, TST, GPRC5A, YME1L1, CAVIN3, IPO13, TNNI1, NEFM, ADO, EPS8, DLC1, CXCL13, FUT1, SELENOP, KLF9, MAF, PER3, PGBD5, LSS, STMN2, RND3, F3, STK39,
KLHL41, PRDX2, UGT2B17, LONP1, CHGB, KRT17, SLC20A1, SFRP1, TM7SF2, PEG10, SCARB1, AK1, TTN, TMEM260, MAFB, ACTN2, BIN1, MYO1B, STK38, IFRD1
